Gene set: AF-06-ME04_0.01uM
Species: Homo sapiens
Database: Harmonizome dataset NIBR DRUG-seq U2OS MoA Box Gene Expression Profiles
Description: Dose=0.01uM, Tecalcet, Calcium-Sensing Receptor (CaSR) Agonists targeting CASR (Novartis, 158797)
Link: https://pubchem.ncbi.nlm.nih.gov/compound/158797
Set type: drug perturbation
Association: gene-drug perturbation associations by differential expression of gene following drug perturbation
Measurement: gene expression by RNA-seq

Increased expression (3):
PPDPF RPL28 SH3BP4
